Organism: Homo sapiens
Source: Harmonizome dataset DeepCoverMOA Drug Mechanisms of Action
Set type: drug perturbation
Association: gene-small molecule associations by differential expression of gene following small molecule perturbation
Measurement: protein expression by mass spectrometry

High expression (100):
- C4BPA (complement component 4 binding protein alpha)
- DNAH2 (dynein axonemal heavy chain 2)
- HBA1 (hemoglobin subunit alpha 1)
- APOE (apolipoprotein E)
- ZBED6 (zinc finger BED-type containing 6)
- RAB40C (RAB40C, member RAS oncogene family)
- PLGRKT (plasminogen receptor with a C-terminal lysine)
- F10 (coagulation factor X)
- HMOX1 (heme oxygenase 1)
- NCOA4 (nuclear receptor coactivator 4)
- PLEKHB2 (pleckstrin homology domain containing B2)
- OSMR (oncostatin M receptor)
- SLMAP (sarcolemma associated protein)
- PRDM4 (PR/SET domain 4)
- APOB (apolipoprotein B)
- CYP4F11 (cytochrome P450 family 4 subfamily F member 11)
- DDX60 (DExD/H-box helicase 60)
- ODF2L (outer dense fiber of sperm tails 2 like)
- CASP4 (caspase 4)
- TSPAN3 (tetraspanin 3)
- S100A14 (S100 calcium binding protein A14)
- CKM (creatine kinase, M-type)
- BRD7 (bromodomain containing 7)
- MCFD2 (multiple coagulation factor deficiency 2, ER cargo receptor complex subunit)
- ADM (adrenomedullin)
- ALDH1L2 (aldehyde dehydrogenase 1 family member L2)
- MICA (MHC class I polypeptide-related sequence A)
- TAGLN (transgelin)
- TACSTD2 (tumor associated calcium signal transducer 2)
- KDM3A (lysine demethylase 3A)
- MSLN (mesothelin)
- WDSUB1 (WD repeat, sterile alpha motif and U-box domain containing 1)
- PFKFB4 (6-phosphofructo-2-kinase/fructose-2,6-biphosphatase 4)
- EPB41L1 (erythrocyte membrane protein band 4.1 like 1)
- TNFAIP3 (TNF alpha induced protein 3)
- MIEN1 (migration and invasion enhancer 1)
- ABCD1 (ATP binding cassette subfamily D member 1)
- ARG2 (arginase 2)
- HAS3 (hyaluronan synthase 3)
- ADAM19 (ADAM metallopeptidase domain 19)
- VGF (VGF nerve growth factor inducible)
- KDM4C (lysine demethylase 4C)
- SLC5A6 (solute carrier family 5 member 6)
- FAM219B (family with sequence similarity 219 member B)
- CPA4 (carboxypeptidase A4)
- TINAGL1 (tubulointerstitial nephritis antigen like 1)
- PLAUR (plasminogen activator, urokinase receptor)
- MAX (MYC associated transcriptional regulator X)
- RNF145 (ring finger protein 145)
- PPME1 (protein phosphatase methylesterase 1)
- SQSTM1 (sequestosome 1)
- SCD (stearoyl-CoA desaturase)
- CD63 (CD63 molecule)
- PAH (phenylalanine hydroxylase)
- GALT (galactose-1-phosphate uridylyltransferase)
- INPP5J (inositol polyphosphate-5-phosphatase J)
- ANGPTL4 (angiopoietin like 4)
- SDF2 (stromal cell derived factor 2)
- GJB3 (gap junction protein beta 3)
- COQ4 (coenzyme Q4)
- SELENOK (selenoprotein K)
- N4BP3 (NEDD4 binding protein 3)
- TPM4 (tropomyosin 4)
- OGFRL1 (opioid growth factor receptor like 1)
- KIAA1217 (KIAA1217)
- DPY30 (dpy-30 histone methyltransferase complex regulatory subunit)
- IFI35 (interferon induced protein 35)
- EPHA5 (EPH receptor A5)
- ZKSCAN2 (zinc finger with KRAB and SCAN domains 2)
- PLSCR3 (phospholipid scramblase 3)
- S100A16 (S100 calcium binding protein A16)
- AGPAT4 (1-acylglycerol-3-phosphate O-acyltransferase 4)
- BCAR3 (BCAR3 adaptor protein, NSP family member)
- ARHGEF4 (Rho guanine nucleotide exchange factor 4)
- IFITM3 (interferon induced transmembrane protein 3)
- GLRX (glutaredoxin)
- IL18 (interleukin 18)
- UPP1 (uridine phosphorylase 1)
- PHLPP1 (PH domain and leucine rich repeat protein phosphatase 1)
- SRXN1 (sulfiredoxin 1)
- LSM11 (LSM11, U7 small nuclear RNA associated)
- FRMD6 (FERM domain containing 6)
- ZNF724 (zinc finger protein 724)
- TPGS1 (tubulin polyglutamylase complex subunit 1)
- CENPT (centromere protein T)
- LYPLA2 (lysophospholipase 2)
- OSBPL2 (oxysterol binding protein like 2)
- TMSB10 (thymosin beta 10)
- GCH1 (GTP cyclohydrolase 1)
- TMOD2 (tropomodulin 2)
- ZNF430 (zinc finger protein 430)
- RIGI (RNA sensor RIG-I)
- TULP3 (TUB like protein 3)
- IREB2 (iron responsive element binding protein 2)
- BRD9 (bromodomain containing 9)
- IGFBP3 (insulin like growth factor binding protein 3)
- ISG15 (ISG15 ubiquitin like modifier)
- KCTD6 (potassium channel tetramerization domain containing 6)
- MICAL2 (microtubule associated monooxygenase, calponin and LIM domain containing 2)
- KLHL21 (kelch like family member 21)

Low expression (99):
- RMDN2 (regulator of microtubule dynamics 2)
- EGR1 (early growth response 1)
- ADCY10 (adenylate cyclase 10)
- SAXO6 (stabilizer of axonemal microtubules 6)
- LTAP1 (lipid transport auxiliary protein 1)
- DES (desmin)
- NCKAP5L (NCK associated protein 5 like)
- PHETA1 (PH domain containing endocytic trafficking adaptor 1)
- ZNF778 (zinc finger protein 778)
- RHBDF1 (rhomboid 5 homolog 1)
- ADGRL1 (adhesion G protein-coupled receptor L1)
- TTC17 (tetratricopeptide repeat domain 17)
- AZGP1 (alpha-2-glycoprotein 1, zinc-binding)
- TMPPE (transmembrane protein with metallophosphoesterase domain)
- TIPE1 (TNF alpha induced protein 8 like 1)
- SBSN (suprabasin)
- TSC22D2 (TSC22 domain family member 2)
- EFCAB14 (EF-hand calcium binding domain 14)
- TRHDE (thyrotropin releasing hormone degrading enzyme)
- ACTBL2 (actin beta like 2)
- UNKL (unk like zinc finger)
- KLHL12 (kelch like family member 12)
- TFDP2 (transcription factor Dp-2)
- NRP1 (neuropilin 1)
- WDR5B (WD repeat domain 5B)
- TMEM64 (transmembrane protein 64)
- NEIL3 (nei like DNA glycosylase 3)
- ALDH1A1 (aldehyde dehydrogenase 1 family member A1)
- DENND3 (DENN domain containing 3)
- ZNF142 (zinc finger protein 142)
- VIM (vimentin)
- ZNF525 (zinc finger protein 525)
- LYST (lysosomal trafficking regulator)
- CPD (carboxypeptidase D)
- IFI30 (IFI30 lysosomal thiol reductase)
- KIF21B (kinesin family member 21B)
- PDIA4 (protein disulfide isomerase family A member 4)
- ZNF692 (zinc finger protein 692)
- PIP (prolactin induced protein)
- HEXIM2 (HEXIM P-TEFb complex subunit 2)
- DRC4 (dynein regulatory complex subunit 4)
- SLC1A4 (solute carrier family 1 member 4)
- LMBRD1 (LMBR1 domain containing 1)
- LMBR1 (limb development membrane protein 1)
- FAM193B (family with sequence similarity 193 member B)
- FRMPD1 (FERM and PDZ domain containing 1)
- GLT8D2 (glycosyltransferase 8 domain containing 2)
- ZBTB41 (zinc finger and BTB domain containing 41)
- ABRACL (ABRA C-terminal like)
- FUBP1 (far upstream element binding protein 1)
- SPC24 (SPC24 component of NDC80 kinetochore complex)
- TSPAN31 (tetraspanin 31)
- RGN (regucalcin)
- RASGRP2 (RAS guanyl releasing protein 2)
- JRK (Jrk helix-turn-helix protein)
- UNC93B1 (unc-93B1 regulator of TLR signaling)
- GLT8D1 (glycosyltransferase 8 domain containing 1)
- GKAP1 (G kinase anchoring protein 1)
- AASDH (aminoadipate-semialdehyde dehydrogenase)
- SLC38A9 (solute carrier family 38 member 9)
- WHAMM (WASP homolog associated with actin, golgi membranes and microtubules)
- DIPK1A (divergent protein kinase domain 1A)
- TOPORS (TOP1 binding arginine/serine rich protein, E3 ubiquitin ligase)
- BSN (bassoon presynaptic cytomatrix protein)
- MZT2B (mitotic spindle organizing protein 2B)
- ULBP1 (UL16 binding protein 1)
- GLI4 (GLI family zinc finger 4)
- ZNF608 (zinc finger protein 608)
- OTX1 (orthodenticle homeobox 1)
- MANEA (mannosidase endo-alpha)
- ANO8 (anoctamin 8)
- NR1D1 (nuclear receptor subfamily 1 group D member 1)
- TSR2 (TSR2 ribosome maturation factor)
- LTBP1 (latent transforming growth factor beta binding protein 1)
- ADCY9 (adenylate cyclase 9)
- GGACT (gamma-glutamylamine cyclotransferase)
- GPRASP2 (G protein-coupled receptor associated sorting protein 2)
- FIZ1 (FLT3 interacting zinc finger 1)
- C15orf61 (chromosome 15 open reading frame 61)
- PSPH (phosphoserine phosphatase)
- MCEE (methylmalonyl-CoA epimerase)
- TMTC4 (transmembrane O-mannosyltransferase targeting cadherins 4)
- DKK1 (dickkopf Wnt signaling pathway inhibitor 1)
- ZNF721 (zinc finger protein 721)
- ZNF564 (zinc finger protein 564)
- XRCC5 (X-ray repair cross complementing 5)
- ERCC8 (ERCC excision repair 8, CSA ubiquitin ligase complex subunit)
- HOXB9 (homeobox B9)
- SMC1B (structural maintenance of chromosomes 1B)
- BRSK2 (BR serine/threonine kinase 2)
- UBIAD1 (UbiA prenyltransferase domain containing 1)
- GPT2 (glutamic--pyruvic transaminase 2)
- NADK (NAD kinase)
- FAM185A (family with sequence similarity 185 member A)
- CYBA (cytochrome b-245 alpha chain)
- GTF3A (general transcription factor IIIA)
- KBTBD11 (kelch repeat and BTB domain containing 11)
- SARAF (store-operated calcium entry associated regulatory factor)
- SEMA3F (semaphorin 3F)

Set: Quizartinib
Link: https://pubchem.ncbi.nlm.nih.gov/compound/24889392
